Organism: Homo sapiens
Source: BioGRID ORCS
Library: Toronto Knockout version 3 (TKOv3) (CRISPRn, knockout, Cas9)
Format: Pool, positive and negative selection
Genes scored: 19016
Analysis: RANKS
Hit criterion: Score.2 (FDR) <= 0.05
Study: Benslimane Y (2020), PMID 32755594

Hits (399):
RRM2, VPS25, RBM26, RPL8, ATP6V0A2, SSU72, KPNA4, GTPBP2, ATP6AP2, KAT7, SRSF2, NAA10, PPP2CA, SMC6, CFLAR, MSI2, WEE1, NFS1, SMG7, WDR33, RNGTT, RFC3, CFL1, TRAF2, INTS6,
RECQL5, NSMCE3, PTPN23, RFC2, UBE3D, PRIMPOL, SPR, ZBTB10, TOP1, WDR7, PKMYT1, RPP21, NPRL2, RBM14, RBM14-RBM4, TOPBP1, TCF3, SNAPC4, ANKH, GTF3C1, ATP6V1D, IPPK, CHMP6, RAD9A, PPIL1,
MCM5, OSGEP, RAD17, LSM6, CDC16, GPN2, GTF3C2, WDR26, IREB2, GTF2H4, RABGGTB, ERCC2, NAA15, PDS5B, HAPSTR1, DNAJC9, ATP6V1B2, CYB561A3, DNA2, CTCF, HUS1, NELFA, RPL17, SNRNP25, MNAT1,
OTUB1, RIF1, USP5, SBNO1, ACSL4, CDS2, ZFR, INTS3, NPRL3, NHP2, TTK, NAA35, XPR1, SEPHS2, INTS15, CCAR1, VRK1, PHF5A, OTUD5, VPS28, ZBTB7A, PCGF1, RAD1, SNRNP40, CNOT2,
HGS, NPIPB4, CHMP3, PLEKHG4B, VHL, PNN, TRAPPC4, RB1CC1, TRIP12, DDX3X, HNRNPK, IGLL1, MGA, NCAPD2, RBM15, INTS12, GPN1, XIAP, CHMP4B, INTS8, GID8, NELFCD, PSME3, RTEL1, ILF2,
NSMCE1, TK1, ECT2, H2BC7, PABPC1, PPP1R12A, METAP1, MMGT1, ENO1, GCH1, TAC4, TBCE, NELFB, VPS54, RANBP1, MCRS1, MAEA, TRAPPC5, CHD1, UBE2N, VMA21, ATP5PB, ATIC, NUP42, PGLS,
RMI1, TIMMDC1, CAPRIN1, IMPDH2, MRPS15, FUBP1, PGP, POLG2, SRD5A3, COX6B1, MNT, SNX33, MRPS28, TPK1, COQ3, MRPS24, MRPL22, TRMT1, ISCA2, MRPS9, MAT2B, PMVK, CCDC77, CLK3, RBFA,
GATC, LAMTOR1, HARS2, MED13L, TRMT10C, NSUN2, TSLIG3B, NDUFB2, NDUFB5, NUBPL, NDRG3, SLC19A1, ACTB, COQ6, PGM3, TMEM161B, KHDRBS1, MRPL37, ATP5F1E, COX15, NDUFB7, ZCCHC8, MRPL55, NDUFA9, TFB2M,
UQCRFS1, COQ5, DDX39A, NDUFS3, ATP5F1C, KGD4, NDUFAF6, CCDC90B, NSUN4, AURKAIP1, COX17, TAFAZZIN, MRPL58, PRELID3B, STRAP, COX16, XPNPEP3, HCCS, CELF2, MCAT, TOMM40, MRPL28, MRPL42, TEFM, NDUFAF4,
NDUFB9, TOMM20, CELF1, MRPL12, MRPL50, NDUFB4, NDUFS2, MRPL3, NDUFC1, POLRMT, WARS2, CYC1, MRPL20, RPUSD3, DMAC1, TWNK, COA7, SRM, LONP1, MRPS30, NDUFS8, RARS2, STIP1, MRPL49, NDUFV2,
AIFM1, NDUFB10, ATP5F1A, CARS2, KLF16, GATB, PFKP, PREPL, NDUFA3, NDUFB8, MRPS16, MRPS25, COQ4, COA6, ROMO1, BCS1L, MRPL4, ATP5MG, COX11, ATXN2L, UQCRC2, ATP5MF-PTCD1, MRPL15, MTERF3, PDSS2,
PTCD1, DDX28, MARS2, NDUFC2-KCTD14, SFXN4, TUFM, GRSF1, MRPL24, PSMG2, ECSIT, LARS2, MBTPS1, MRPL41, MRPL51, MRPL57, PTCD3, GPI, METTL1, METTL17, EARS2, FASTKD2, ATP2C1, CLUH, MRPL11, PARS2,
GFM2, NDUFA11, SLFN11, AARS2, HMGXB3, MRPS7, REXO2, ACAD9, COX14, PRORP, MBTPS2, MRPS2, NDUFAF3, NDUFAF7, TRUB2, CLPP, MRPL33, SLC25A3, DNLZ, MTIF2, NDUFAF5, SLC25A26, MRPL45, SARS2, MRPL34,
NDUFC2, TRMT61A, MRPL19, TARS2, FARS2, NARS2, MRPL18, NDUFB6, EPC2, MRPS5, MRPS26, MTG2, TMEM165, COA3, OPA1, PDE12, PET117, MRPL48, VARS2, MRPS6, DAP3, MRM3, MTG1, SCO2, ERAL1,
RPUSD4, MRPS27, MRPS34, MRPL39, CHCHD1, CYCS, RCC1L, FADS2, GFM1, IBA57, ATP5F1D, MRPS12, QRSL1, MRPL47, MRPL2, NDUFV1, MIPEP, FASTKD5, NDUFA13, LRPPRC, EIF4A1, MRPS22, AHCYL1, GLRX5, GTPBP8,
MRPL17, NDUFA1, NDUFB11, SCAP, MRPL21, MRPS35, NFU1, COA5, MTPAP, COX7B, MRPS14, MRPS18A, DARS2, UQCRC1, MRM2, YARS2, MRPS21, SUPV3L1, MRPL43, AASDHPPT, NDUFA2, MRPL53, MRPL23, HSD17B10

Screen: Increased/decreased drug resistance in NALM-6, Hydroxyurea 100.0 µM
KO of hit genes with a negative RANKS score sensitizes cells to hydroxyurea, KO of hit genes with a positive RANKS score increases resistance to hydroxyurea
Cells: NALM-6 (Pre-B Acute Lymphoblastic Leukemia Cell Line)
Setup: Drug Exposure, 16 Days, Hydroxyurea 100.0 µM
Phenotype: response to chemicals
